Organism: Homo sapiens
Source: Enrichr library LINCS L1000 Chem Pert
Set type: genes differentially expressed after treatment with a drug or compound
Resource: https://clue.io/

Up-regulated or higher (204):
ABAT, ABHD4, ABLIM1, ACKR3, ADIRF, AHNAK2, AKR1C3, ALDH1A1, ALDH2, ALDH6A1, ALDOC, ANXA4, APOD, ARID5B, ARL6IP5, ARMCX2, ASS1, ATP1A2, ATP1B1, ATP6V0E1, BBS1, BCL6, BDH2, BST2, BTG1,
BTG2, C14orf132, C1R, C1RL, C1S, C3, CAPN1, CAPN3, CBLB, CCN3, CCND2, CCPG1, CD14, CDKN1C, CEBPD, CFB, CFD, CFI, CITED2, CLIC3, CLU, COL14A1, COL21A1, CPA3, CPQ,
CRABP2, CRYAB, CYP4B1, DAB2, DDR1, DECR1, DHRS1, DNAJB2, EFEMP1, EFNA1, EPHA3, EPHX1, ERBB2, FADS3, FDXR, FOSB, FOXO4, GBP2, GJA1, GOLGA8H, GOLPH3L, GPC4, GPM6B, GSN, GSTA4,
GSTT1, H2AC6, H2BC5, HCFC1R1, HLA-E, HMG20B, HMGCL, HMGN3, IDH1, IDUA, IFITM1, IFITM2, IGFBP6, IL32, IRF9, JUN, KRT6A, LAMB2, LCN2, LMBRD1, LTBP3, MAF, MAGED1, MAGED2, MATN2,
MEF2C, MEIS1, METRN, MINDY1, MT1X, MTMR11, MTSS1, MUC1, MVP, MYLK, NEU1, NFIL3, NME3, NMRK1, NPC2, NRCAM, NUPR1, OLFM4, OPTN, ORAI3, OSBPL9, OSR2, PBX1, PBXIP1, PDCD4,
PDGFC, PDGFD, PDLIM1, PFN2, PHYH, PIK3C2B, PIK3IP1, PIK3R1, PIR, PLAAT4, PLAGL1, PLEKHB1, PLPP1, PNRC1, POLD4, PPIC, PRAF2, PROS1, PRSS23, PRUNE2, PTN, PYCARD, QPRT, RABAC1, RARRES2,
RBP1, RETREG1, RPL37A, RPS11, RPS27L, SCGB2A1, SCRG1, SECISBP2L, SELENBP1, SELENOP, SERF2, SERPINB3, SERPINB9, SERPINE1, SERPINF1, SH3BGRL, SLC35E2B, SLC6A8, SMARCD3, SOX2, SOX4, SPATA20, SPON2, SSBP2, ST6GAL1,
ST6GALNAC2, SULT1A1, SULT1A2, TAGLN, TCN1, TM7SF2, TMEM135, TMEM47, TMOD1, TMT1A, TNFSF10, TNNC1, TNNT1, TNS3, TOX, TPD52L1, TPP1, TRAPPC6A, TRIM2, TRIM22, TSPAN31, TXNIP, UCP2, VAV3, VGLL4,
VPS13B, WFDC2, WIPI1, YPEL5

Down-regulated or lower (169):
LAMP5, HMGA2, TM4SF1, CDK2, TSPAN5, DDX21, POLR1G, TLR4, RRM2, RFC2, ORC1, TFPI2, RRS1, MYO1B, TAF1A, FN1, AK4, H2AZ1, PHLDA2, CEMIP2, MYBL1, NETO2, RTN1, NCAPG, INHBA,
ETV1, TSPAN8, HES1, SPTAN1, EIF3B, COL4A2, IGFBP3, EREG, BUB1B, DBF4, CDC6, CBFB, KIF18B, MYO10, DKC1, UBE2C, TMEM158, UPP1, SRSF7, CCNA2, POLR3K, DUSP5, CEP55, MICAL2, GINS2,
TRIP13, DKK1, BRCA1, SPC25, SHCBP1, ETV5, CDC45, CCNE2, MGLL, IGF2BP3, SLCO4A1, PCLAF, HELLS, TESC, DSCC1, MCM10, RFC3, NEIL3, ORC6, ANO1, CPVL, F2RL1, YRDC, EGFR, PPAT,
HJURP, SINHCAF, PBK, HSPH1, SLC20A1, MCM3, ITGB5, MTHFD2, DTL, SH2B3, AURKB, MAD2L1, MCM7, RAD51AP1, RAD51C, CDCA4, EXO1, MSH2, EPHA2, MMP1, SPRY2, ETV4, NRGN, MCM2, MAFF,
CCND1, SPRED2, MRTO4, PPRC1, TPX2, PHLDA1, AZGP1, HMGB2, P2RX5, MYC, SUV39H1, AURKA, PPIF, TGFA, AREG, IER3, NT5E, HSPA1A, TSR1, MYBL2, DUSP6, GAL, NFE2L3, DUSP2, SLC43A3,
CKS1B, CCND3, FOSL1, STX1A, NOLC1, CENPU, MKI67, MCM6, CCNF, SPRY4, NOP16, ANP32E, AMD1, BOP1, MELK, FABP5, ZWINT, TCFL5, SFRP1, MCM4, RAD51, PMAIP1, GALNT14, PLAUR, ATAD2,
GTSE1, FEN1, DNAJA1, KRT18, GPRC5A, RCC1, TPM4, HNRNPAB, CDC25A, LMNB2, GTPBP4, KIF14, TMPO, DUSP4, CDK1, ELK3, ENC1, GINS1, ODC1

Gene set: LJP006 A375 24H-PD-0325901-0.04
